# LJP006 LNCAP 3H-AZD-8055-0.37

Organism: Homo sapiens
Source: Enrichr library LINCS L1000 Chem Pert
Set type: genes differentially expressed after treatment with a drug or compound
Resource: https://clue.io/

Up-regulated or higher (39):
- ACKR3 (atypical chemokine receptor 3)
- ADD3 (adducin 3)
- ANXA4 (annexin A4)
- ARG1 (arginase 1)
- ARID5B (AT-rich interaction domain 5B)
- CAPN2 (calpain 2)
- CDKN1B (cyclin dependent kinase inhibitor 1B)
- CILP (cartilage intermediate layer protein)
- CLC (Charcot-Leyden crystal galectin)
- COL14A1 (collagen type XIV alpha 1 chain)
- COL18A1 (collagen type XVIII alpha 1 chain)
- COMP (cartilage oligomeric matrix protein)
- CPA3 (carboxypeptidase A3)
- CXCL14 (C-X-C motif chemokine ligand 14)
- CYP26B1 (cytochrome P450 family 26 subfamily B member 1)
- DACT1 (dishevelled binding antagonist of beta catenin 1)
- DLK1 (delta like non-canonical Notch ligand 1)
- DST (dystonin)
- EGFR (epidermal growth factor receptor)
- EREG (epiregulin)
- FGFR3 (fibroblast growth factor receptor 3)
- FOXC1 (forkhead box C1)
- H1-10 (H1.10 linker histone)
- HSD17B11 (hydroxysteroid 17-beta dehydrogenase 11)
- KDM3A (lysine demethylase 3A)
- KLF6 (KLF transcription factor 6)
- MAP7 (microtubule associated protein 7)
- MTSS1 (MTSS I-BAR domain containing 1)
- PBX3 (PBX homeobox 3)
- PLAGL1 (PLAG1 like zinc finger 1)
- SELENOP (selenoprotein P)
- SETBP1 (SET binding protein 1)
- SH3BP4 (SH3 domain binding protein 4)
- SOX4 (SRY-box transcription factor 4)
- SPINK2 (serine peptidase inhibitor Kazal type 2)
- TCN1 (transcobalamin 1)
- TMEM45A (transmembrane protein 45A)
- TNFAIP3 (TNF alpha induced protein 3)
- TPR (translocated promoter region, nuclear basket protein)

Down-regulated or lower (37):
- LPXN (leupaxin)
- RRS1 (regulator of ribosome synthesis 1)
- ECM1 (extracellular matrix protein 1)
- MAT2A (methionine adenosyltransferase 2A)
- CCNE2 (cyclin E2)
- GATA3 (GATA binding protein 3)
- PDE8B (phosphodiesterase 8B)
- COL1A2 (collagen type I alpha 2 chain)
- CNDP2 (carnosine dipeptidase 2)
- KCNJ16 (potassium inwardly rectifying channel subfamily J member 16)
- GNAS (GNAS complex locus)
- NEDD9 (neural precursor cell expressed, developmentally down-regulated 9)
- SCUBE2 (signal peptide, CUB domain and EGF like domain containing 2)
- ISOC1 (isochorismatase domain containing 1)
- GMNN (geminin DNA replication inhibitor)
- PMAIP1 (phorbol-12-myristate-13-acetate-induced protein 1)
- BASP1 (brain abundant membrane attached signal protein 1)
- TSPAN13 (tetraspanin 13)
- GLIPR1 (GLI pathogenesis related 1)
- GPRC5A (G protein-coupled receptor class C group 5 member A)
- COL3A1 (collagen type III alpha 1 chain)
- SLC6A14 (solute carrier family 6 member 14)
- IFITM1 (interferon induced transmembrane protein 1)
- SLC7A5 (solute carrier family 7 member 5)
- TIMM8B (translocase of inner mitochondrial membrane 8 homolog B)
- NETO2 (neuropilin and tolloid like 2)
- DDIT4 (DNA damage inducible transcript 4)
- SRSF7 (serine and arginine rich splicing factor 7)
- HLA-DRA (major histocompatibility complex, class II, DR alpha)
- TMEFF1 (transmembrane protein with EGF like and two follistatin like domains 1)
- CHAC1 (ChaC glutathione specific gamma-glutamylcyclotransferase 1)
- MXRA7 (matrix remodeling associated 7)
- PTGDS (prostaglandin D2 synthase)
- GJA1 (gap junction protein alpha 1)
- SRGN (serglycin)
- FBP1 (fructose-bisphosphatase 1)
- LDHB (lactate dehydrogenase B)
